# GSE135030 3 V 5 FLUDARABINE HUMAN

Organism: Homo sapiens
Source: Enrichr library RummaGEO DrugPerturbations 2025
Set type: genes differentially expressed after treatment with a drug or compound
Resource: https://rummageo.com/

Up-regulated or higher (574):
ABCA3, ABCA6, ABCD2, ABR, ACADM, ACADSB, ACKR1, ACP2, ADA2, ADAM19, ADAM23, ADAM32, ADGRV1, ADTRP, AFAP1L2, AGPAT3, AGPAT5, AHRR, AICDA, AIM2, AJAP1, ALDH1L2, ALG11, AMPD1, ANAPC5,
ANGEL2, ANKRD33B, ANO3, ANXA2, AP1G2, AP2A2, AP4S1, APBB3, ARGLU1, ARHGAP24, ARHGAP26, ARHGAP31, ARHGAP9, ARHGEF28, ARID1B, ARL10, ARSD, ATP13A1, ATP6V0A2, ATP9B, AUTS2, BATF3, BCAT1, BCL2L11, BCL9,
BHLHA15, BHLHE22, BIN2, BLK, BMF, BMP2K, BORCS7, BZW1, C15orf62, CABLES1, CACNA1E, CADPS2, CAMK1D, CAPN2, CASR, CASZ1, CCDC91, CD19, CD27, CD38, CD83, CD84, CDC16, CDK14, CDK17,
CDS2, CELF2, CEND1, CFAP410, CFAP44, CFAP91, CFLAR, CHIC1, CHKA, CIPC, CIRBP, CLN3, CLVS1, COL1A1, COQ7, CPT1B, CRACR2B, CRLF2, CSTPP1, CTSZ, CTTN, CYB561A3, CYB5R4, CYBB, CYP1B1,
CYP4F12, CYS1, DBNDD1, DCLRE1C, DDR2, DDX60, DEGS1, DENND4A, DENND5A, DGLUCY, DHX37, DIDO1, DLGAP1, DMAP1, DMD, DMKN, DNAH1, DOCK10, DOCK11, DOCK9, DOK4, DPY19L4, DUSP22, ECHDC2, EHD3,
EIF2AK2, EIF2AK3, ELL2, EMC1, EMC10, EME2, EMP2, ENOX2, ENPP2, EPC2, EPHA4, EPM2AIP1, EPSTI1, ERCC6L2, ERCC8, ETFDH, ETV7, EVC, EXOC2, EXOC3, EXOC7, F5, FAM120C, FAM13B, FAM167A,
FAM228B, FAM43A, FAM53B, FANCL, FBH1, FBN2, FBXO10, FCGBP, FLT1, FMNL3, FMO5, FOXP1, FOXP2, FRK, FRMD6, FSIP2, FUS, GABRA3, GALNS, GALNT15, GAS7, GASK1A, GBE1, GBP4, GBP6,
GHR, GHRL, GIMAP6, GLYAT, GLYR1, GNA12, GNG2, GNG7, GOLM1, GPD2, GPR15, GRAMD1B, GTF2IRD2B, HCLS1, HECW2, HERC6, HGSNAT, HHAT, HLF, HNRNPM, HPS1, HSH2D, IFI35, IFIT1, IFIT3,
IFNAR1, IFT54, IGF1R, IGFL4, IKBKB, IKBKE, IKZF1, IKZF3, IL10RA, IL12B, IL1R1, IL1R2, IL3RA, INHBE, INO80, INPP4A, INPP5F, INPP5K, INTS9, IPCEF1, IQCE, IRF4, IRF9, ISG15, ISG20,
ISLR, ITGA1, ITGA3, ITGAM, JAK1, JRK, KALRN, KANK1, KATNIP, KCNMB1, KCNQ5, KIAA0319L, KIAA1549L, KL, KLF2, KLHL5, KRR1, KRT16, KSR1, L3MBTL2, LAMP3, LANCL2, LEPROT, LGMN, LOC102724428,
LRCH3, LRRC49, LRRC56, LRRC8C, LRRK2, LSP1, LTB, LUC7L3, LY86, LYPD6B, LZTFL1, MAB21L3, MALT1, MAML2, MAN2B2, MAP3K5, MARCKSL1, MAT2A, MAX, MCL1, MCOLN2, MCRIP1, MCRS1, MEOX1, MFSD1,
MICAL3, MICU2, MMAB, MOB1A, MOB3B, MPHOSPH8, MRTFB, MTERF4, MUC15, MX1, MX2, MYL12BP2, MYO18B, N4BP2L2, NABP1, NANOS1, NAPEPLD, NAV2, NBPF11, NBPF12, NCF2, NCOA3, NCOA5, NEBL, NECAP2,
NEK11, NEK4, NIBAN1, NIBAN3, NKTR, NMNAT3, NOL9, NPIPB13, NPIPB5, NPL, NRG2, NRXN3, NSMCE4A, NSUN2, NT5C2, NT5E, NTRK2, OAS2, OCA2, OGT, OR2I1, OR2M3, OR2V1, OR4F17, OR8A1,
ORAI2, ORC4, OTOGL, PABIR1, PAN3, PAPOLA, PAQR8, PARM1, PARP12, PARP15, PARP4, PARVG, PCDH18, PCDH9, PCDHGA6, PCF11, PCMTD2, PCSK7, PDCD6IP, PDE7A, PDGFRA, PEA15, PEPD, PEX11B, PGGHG,
PIEZO2, PIK3CG, PIK3R5, PIP5K1C, PITPNC1, PKHD1L1, PLAAT4, PLAC8, PLCE1, PLEK, PLEKHG1, PLEKHG6, PLEKHG7, PLXDC2, PMEPA1, PMFBP1, PMP22, PNKD, POGLUT1, POLR3H, POTEC, POTEM, PPAN-P2RY11, PPIL2, PPP1R12C,
PPP1R16B, PPP4R3B, PRDM11, PREPL, PRKD2, PRL, PRMT2, PRMT2IP, PRP4K, PRR33, PRRX1, PRSS51, PSEN2, PTGIR, PTPN1, PTPRG, PWWP3A, PXDNL, RABGAP1L, RABIF, RASGRP3, RB1, RBM47, RBM4B, RBM5,
RBMS3, RCBTB2, RFTN1, RIGI, RIMBP2, RIPK3, RIPOR2, ROBO1, ROBO2, RSRP1, RSU1, RTL5, RXRA, S1PR1, SALL3, SAMD9, SAV1, SAXO6, SCARB2, SCART1, SCG3, SDAD1, SECISBP2L, SELL, SEPTIN2,
SERPINA2, SERPINB8, SETD6, SFXN5, SH3BP5, SIGLEC10, SIK3, SIPA1L1, SLC12A8, SLC12A9, SLC1A1, SLC1A4, SLC20A1, SLC23A1, SLC25A12, SLC2A5, SLC35E2B, SLC38A10, SLC41A2, SLC43A2, SLC44A5, SLC4A2, SLC7A5, SLC9A9, SLFN12L,
SLFN14, SMAD3, SMARCA2, SMIM12, SMIM14, SNCAIP, SNF8, SNX20, SORT1, SOS1, SP100, SP8, SPATA13, SPATA31D1, SPIN3, SPPL2B, SREK1, SRSF1, SSBP2, SSH1, STAT1, STAT3, STAT6, STING1, STK32A,
STK39, STRA6, STX7, SUGT1, SYN1, SYNPO2, SYT17, SZT2, TAPBPL, TBC1D30, TBC1D4, TBCB, TBL1X, TCF7, TCF7L2, TCTA, TDRD7, THEM4, THEMIS2, TIAM1, TLR1, TLR10, TMEM119, TMEM140, TMEM80,
TMT1A, TNFRSF19, TNRC6C, TP53BP1, TP63, TP73, TPRG1, TRAF1, TRAF3, TRAF3IP3, TRAK2, TRANK1, TRIM13, TRIM52, TRIM55, TRNT1, TRPC4AP, TSC2, TSTD2, TTF2, TTPAL, TTR, TUG1, TXLNB, TYK2,
UBD, UBTF, UGT1A8, UGT2B17, UMODL1, UPB1, USP18, USP40, USP6NL, USP8, UTP20, VAPB, VDR, VPS36, VPS39, VPS41, VPS4B, VRK2, WASHC5, WDR11, WDR17, WDR19, WDR73, WFDC2, XAF1,
YWHAB, ZC3H12D, ZC3H14, ZDHHC14, ZDHHC21, ZEB2, ZFHX3, ZFP62, ZMIZ2, ZNF253, ZNF267, ZNF280D, ZNF326, ZNF347, ZNF37A, ZNF480, ZNF490, ZNF594, ZNF608, ZNF621, ZNF638, ZNF688, ZNF737, ZNF780B

Down-regulated or lower (567):
A1BG, ABCB7, ACD, ACSL4, ACSM3, ACTG1, ACTN1, ADD3, AGRN, AHCY, AKIP1, AKR1A1, ALCAM, ALDH18A1, ALDH1L1, ALDH6A1, ANGPTL6, ANLN, ANP32B, ANP32E, APOBEC3B, APOBEC3G, APP, ARF1, ARF4,
ARHGAP11A, ARID3A, ARL5B, ASF1B, ASPM, ATAD1, ATAD2, ATF3, ATP13A3, ATP1A4, ATP1B1, ATP5F1D, ATP6V1A, ATXN2L, AURKA, AURKB, AZIN1, B2M, BAIAP2L1, BBX, BCHE, BCKDK, BIRC5, BRI3BP, BTG1,
BTG2, BTG3, BTN3A1, BTN3A3, BUB1, C20orf204, C2orf69, C8orf33, CACNB3, CACNB4, CALR, CAMK2D, CCL3, CCL3L1, CCNA2, CCNB1, CCNB1IP1, CCNB2, CCNF, CCNG1, CCNI, CCNI2, CCNT1, CCT4, CCT8,
CD226, CD274, CD48, CD53, CD55, CD63, CD69, CD70, CDC20, CDC25B, CDC42SE1, CDCA2, CDCA5, CDCA8, CDK1, CDK16, CDKN2D, CDKN3, CDT1, CENPA, CENPE, CENPF, CENPH, CENPN, CEP20,
CEP55, CEP57, CERT1, CHEK1, CKAP2, CKAP2L, CKAP5, CKS2, CNBP, CNIH1, COASY, COPS2, COPS3, COTL1, COX7A2L, CPXM1, CREBZF, CRIM1, CS, CTSS, CXorf38, DBF4, DCBLD1, DDX50, DDX56,
DDX6, DENND4B, DENND6B, DEPDC1, DEPDC1B, DGKI, DHDDS, DHRS7, DHTKD1, DLGAP5, DNAJB4, DNAJB5, DOK3, DRAM2, DTL, DUSP16, DUSP2, EAF1, EDIL3, EEF1B2, EEIG1, EGFL6, EI24, EIF2A, EIF2S1,
EIF2S3, EIF4A1, EIF4A2, EIF4E, EIF4H, EOMES, ESPL1, ESYT2, ETV5, FAM111A, FANCG, FANCI, FBXO45, FBXO5, FBXW11, FDXR, FGFR1, FKBP10, FOXM1, FOXN2, FRMD4A, FTH1, FXR1, FZD5, GADD45A,
GAS2L3, GATM, GDF15, GDI2, GGH, GM2A, GMNN, GMPS, GNB2, GNL3, GNPDA1, GPSM2, GPX1, GRID1, GRK2, GRK5, GRK6, GTPBP1, GTSE1, GUK1, H1-2, H1-3, H1-4, H1-5, H2AC11,
H2AC14, H2AC21, H2AC4, H2AC7, H2AX, H2AZ1, H2BC11, H2BC12, H2BC13, H2BC14, H2BC15, H2BC3, H2BC4, H2BC9, H3C7, H4C15, HADH, HASPIN, HAUS4, HBE1, HDGF, HJURP, HLA-A, HLA-C, HLA-DQA1,
HLA-DQB2, HLA-DRB3, HLA-E, HMGA1, HMGB2, HMGN1, HMGXB4, HMMR, HNRNPA0, HNRNPA1, HNRNPC, HOOK3, HSF2, HSPA13, HSPA6, HSPD1, IDH2, IDI1, IFI30, IGFBP4, IL10RB, IL32, ILRUN, IMPDH2, INCENP,
IPO5, IPO7, IQGAP3, ITGB2, ITM2A, ITPRID2, JSRP1, KCNC4, KCND2, KCNJ3, KCNK5, KDELR2, KIF11, KIF14, KIF15, KIF18A, KIF18B, KIF20A, KIF20B, KIF21B, KIF22, KIF23, KIF2A, KIF2C, KIF3A,
KIF4A, KIF5B, KLF9, KLHL24, KMT5C, KPNA2, LAMC1, LDAF1, LDHB, LETMD1, LGALS3, LILRB4, LMAN1, LMNB2, LONRF1, LRFN1, LRP12, LRRTM4, LTAP1, LUZP4, LYN, LYPLA1, MAD2L1, MAN1A1, MAN2B1,
MANBA, MAPK6, MARCHF9, MAST3, MDH1, MED12, MED8, MELK, METTL16, MKI67, MKNK2, MKRN1, MLXIPL, MORF4L2, MRPL12, MRPL39, MRPL53, MSL1, MT2A, MTHFD1, MTMR2, MTPN, MYC, MZB1, MZT1,
NAB1, NAMPT, NBAS, NCAPD2, NCAPG, NCAPH, NDC80, NDUFB5, NEK2, NETO2, NFKBIE, NINJ1, NMD3, NME2, NNT, NOB1, NPC2, NRM, NRROS, NSD2, NUCKS1, NUDT15, NUP58, NUSAP1, OLA1,
OSBP, OSGIN2, OSTC, P4HA1, P4HB, PAICS, PBK, PCBP2, PCCB, PCGF5, PCLAF, PCNP, PDLIM1, PDP2, PDXDC1, PDZD8, PELO, PELP1, PEX5, PEX5L, PFKM, PHF10, PHF13, PHF20, PIGS,
PIM2, PIMREG, PITPNM1, PLA1A, PLEKHB2, PLK1, PLOD2, PLS3, PMAIP1, PMPCB, POLK, POLR1D, POLR2C, PPA1, PPIB, PPM1A, PPP2R2A, PPP2R5D, PPTC7, PRC1, PRCP, PRKAB2, PRKD2, PRPF38B, PRR11,
PRRC1, PTBP3, PTEN, PTMA, PTP4A3, PTPN22, PTPN6, PTPN7, PTPRF, PTTG1, PYCR1, RAB33B, RABGGTB, RAC2, RACGAP1, RAD21, RAI1, RAN, RAP2C, RBIS, RBM15, RBM7, RBMX, RERE, RGS1,
RGS3, RHOA, RHOC, RHOV, RIPK2, RMI2, RNF11, RNF145, RNF26, RPL5, RPL9, RPLP0, RPS18, RPS19, RPS21, RPS23, RPS27A, RPS3A, RPSA, RRAGD, RRM1, RRM2, RSL24D1, RUMY2, RUMY3,
SCD, SDC1, SDCBP, SEC24A, SELENOH, SEMA4D, SEMA7A, SERBP1, SERINC2, SERTAD3, SESN1, SET, SFXN1, SGO1, SGO2, SGPP1, SHCBP1, SINHCAF, SKA1, SLC19A1, SLC25A15, SLC25A25, SLC25A3, SLC25A30, SLC25A36,
SLC31A1, SLC38A1, SLC39A10, SLC4A7, SMC4, SNRPA, SNRPE, SOX18, SOX4, SPAG5, SPC24, SPEF2, SPG21, SPIN4, SPTY2D1, SSR1, ST6GALNAC4, STAG2, STARD4, STIL, STK17B, STMN1, SUMF2, SYNGR3, TACC3,
TADA1, TAF1D, TAPT1, TBC1D1, TCF19, TDO2, TESK1, TESK2, TFRC, TGFB1, THY1, TKT, TM7SF3, TMBIM1, TMCC1, TMED4, TMEM167B, TMEM256, TMEM263, TMEM38B, TMF1, TMSB4X, TNFRSF13B, TOMM20, TOMM70,
TOP2A, TPX2, TRAP1, TRIP6, TRIQK, TROAP, TSC22D3, TSPAN12, TTK, TUBA1B, TUBA1C, TUBB, TXN2, TYMS, UBA2, UBE2C, UBE2D2, UBE2H, UBE2R2, UBE2S, UBL4A, UCP2, UQCRFS1, UQCRH, USH1G,
VDAC1, VDAC2, VIRMA, WASF2, WBP2, WEE1, WNT11, YBX1, YEATS4, YWHAG, YWHAZ, ZC3H15, ZFP36L1, ZNF318, ZNF672, ZNF697, ZWINT

Study: GSE135030
